CPC006 MCF7 24H-hdac6 inhibitor isox-10.0
Homo sapiens, Enrichr library LINCS L1000 Chem Pert

Set type: genes differentially expressed after treatment with a drug or compound
Resource: https://clue.io/

Up-regulated or higher (270):
ABR, ACAA2, ACADL, ACLY, ACOT9, ACOX3, ACVR2B, ADAR, ADARB1, ADCYAP1, AGFG2, AGL, AKAP9, AKIRIN2-AS1, AKR1A1, AKR1C2, AKR1C3, AKR7A2, ALAS1, ALDH18A1, ALDH7A1, ANAPC5, ANK1, ANK2, ANP32A,
ANXA2P1, ANXA2P2, ANXA9, APBA1, APIP, APMAP, APOE, APOOL, APPBP2, ARF3, ARFIP2, ARG1, ARHGEF18, ARID4B, ART1, ARTN, ASIP, ATF4, ATG12, ATP5MJ, ATP6V0A1, ATP6V0A2, AVP, BAP1, BASP1,
BBX, BCL6, BCL7C, BIN3-IT1, BIRC2, BMAL1, BNIP3, BTG3, BTN2A2, C2CD2L, C2orf68, C6orf62, CA5BP1, CACNA1D, CACNA1F, CADM4, CALCRL, CALU, CAPN6, CAPRIN1, CARD10, CASQ2, CCDC144A, CCDC86, CCKBR,
CCNA1, CCNA2, CCND2, CCR1, CCR9, CD33, CDC14B, CDC20, CDKN2A, CDS2, CEACAM3, CEBPD, CEP68, CEP85, CFH, CFI, CGREF1, CHN2, CHPF2, CINP, CLASP2, CLCN4, CLEC4A, CLPTM1, CLU,
COL1A1, COPS6, COPS7B, COPS8, COPZ2, COQ8A, CORO1A, COX5A, CREM, CRH, CRYGA, CRYGB, CRYGC, CS, CSAD, CT62, CTAG2, CTSS, CXCR6, DCTD, DDX52, DDX56, DECR2, DHRS12, DIPK1A,
DKK3, DMTN, DNAJC22, DNAJC28, DNASE1L3, DPM2, DR1, DST, DTWD1, DUSP22, ECHDC1, EDEM3, EDNRA, EEF1D, EFNB2, EHD1, EIF3A, ELK1, ELOB, ELP4, EMC8, ENPP1, ENSA, EPHA3, EPS8L1,
ESRRA, ETV2, EXOG, FAHD2A, FAM182B, FAS, FBXO24, FEN1, FLT4, FMO2, FOXG1, FOXJ3, FOXO4, FRS2, FSHB, FYN, FZD10, GALK2, GALR2, GAPDH, GBE1, GBX2, GNAI3, GOLGB1, GPRASP3,
GRM1, GSTM1, GTF2H3, H2AX, HIC2, HLA-DRA, HLA-F, HLA-F-AS1, HMGXB4, HNRNPH2, HOXC5, HS2ST1, HSPA13, HSPA4, IDS, IFT122, IGF1R, IGHM, IGSF9B, IKBKB, IMP4, ITFG2, ITGA2, ITPR2, JAG2,
JAK3, JRKL, KANSL1L, KAT7, KCNF1, KCNK10, KCNK7, KCNQ3, KHDRBS3, KLK13, LAX1, LLPH, LMO4, MACROH2A1, MIA2, MPIG6B, MTCL1, MXI1, NABP2, NARS1, NCK1, NFIB, NOTCH1, NRG1, NRP2,
OGFOD1, PACSIN3, PCDH1, PCK2, PDE6G, PDGFRA, PLEC, PLPBP, PLS1, POU3F2, PPP1R3D, PPP6R1, PRDX6, PROM1, PRY, PTK2B, PTN, PTPN12, PTPRC, PTPRF, RAB3GAP2, RASA1, RENBP, RMC1, SDHAF3,
SLC17A7, SLC25A4, SLC30A3, SNHG20, SNX6, SPIDR, STUM, SYNGR3, TAF9B, TCP11L1, TIMM8A, TM9SF2, TMEM230, VCAM1, WASHC3, XK, ZNF516, ZNF586, ZNF787, ZNHIT3

Down-regulated or lower (249):
AARS1, AARSD1, AASDHPPT, ABHD6, ACSBG1, ACTN2, ACTR2, ACTR5, ADAM22, ADAM5, ADCY1, ADGRA2, ADGRB1, ADGRE3, ADRB3, AFTPH, AGER, ALDH4A1, ALMS1, ALX3, AMD1, AMH, ANKHD1, ANKLE2, ANKRD12,
ANKRD27, ANXA2P3, ANXA3, ANXA5, AP1M2, AP3M2, APAF1, APC2, APPBP2, AQP9, ARHGAP44, ARIH1, ARL1, ARL6IP4, ARMC8, ASGR1, ASGR2, ASMT, ASNS, ATAD3A, ATP2A3, ATP6V1A, ATP6V1D, ATRX, AURKA,
BAHD1, BCKDK, BCL6, BECN1, BEX4, BICD2, BIN1, BLCAP, BUB1B, C3, C7, CABIN1, CACNG1, CACNG2, CAD, CADM4, CAP2, CAPZB, CARMIL1, CASK, CASP6, CBX3, CD40, CD47, CDC40,
CDH18, CDH3, CDHR5, CDT1, CDV3, CHAT, CHD7, CHD9, CHRNA4, CIAPIN1, CLCA1, CMKLR1, CNOT4, COA1, COL5A1, CPSF7, CROCC, CRYBB1, CSPG5, CTRL, CYLD, CYP1A1, CYP2C9, CYP4A11, DAXX,
DBN1, DCAF7, DCAF8, DCAKD, DDOST, DDR1, DDT, DDX18, DDX28, DDX43, DEGS1, DGCR6L, DIPK2B, DKK3, DMP1, DNAAF2, DNAH17, DNAJC4, DPYSL4, DR1, DSCC1, DTNA, DTNB, DTX3, DUS1L,
DUSP4, DUX1, DYRK2, EDA, EED, EFCAB14, EIF1, EIF2AK1, EIF4A1, EIF4G1, ELAVL1, ELMO1, ELN, ELP1, EMX2, EPHA3, EPS8L1, EPS8L3, FASLG, FBXO21, FBXO42, FCAR, FGF18, FGFR2, FKBP1A,
FOLH1, FOXM1, FPGT, FRAT2, FXYD7, GABPA, GABRA5, GABRG2, GABRP, GAPDH, GAS2, GAS7, GFI1B, GIP, GK, GLE1, GLI2, GLOD4, GML, GMNN, GNAS, GNPAT, GPATCH3, GRIN1, GUCY1A2,
H2AC4, HDLBP, HEG1, HGFAC, HIF1AN, HILPDA, HLA-DMA, HNRNPA3P1, HNRNPC, HOXC4, HR44, HS6ST1, HSP90AA1, HUNK, IKBKE, IL1A, IL22RA1, INF2, JPT2, KCND3, KRAS, LINC00597, LINC01565, LYRM1, MNAT1,
MRM2, MYL9, MYO1F, NDN, NENF, NOSIP, NPAS2, NR0B1, NR0B2, NR4A3, NRL, NRP1, NUDT21, NVL, OR7A5, PAFAH1B1, PCM1, PGGT1B, PPP1R13B, PRB1, PRDX6, PTGER4, RAB3GAP1, RBM48, RNMT,
RPS6, SATB1, SHB, SLF2, SPTAN1, STAT5B, STK38, SUPV3L1, TAF6, TAX1BP1, TCERG1, TIMM17B, TIMP3, TMEM50A, TSPAN3, TUBB6, UBE2L6, UBE3C, URI1, USP7, VPS72, WNT6, XYLB, ZC2HC1C
